Organism: Homo sapiens
Source: Enrichr library LINCS L1000 Chem Pert
Set type: genes differentially expressed after treatment with a drug or compound
Resource: https://clue.io/

Up-regulated or higher (49):
ADH5, AGL, ALG8, ALOX5AP, AMACR, APEH, APMAP, AQP1, ASRGL1, BCAT1, BCLAF1, BHLHE40, BNIP3, C19orf53, C2, CA14, CA4, CALCRL, CALM1, CCKBR, CFH, CNPPD1, CRY2, DAG1, DLK2,
DNAJB4, DNAJC22, DPM2, ECD, EPB41L2, FAM234B, FLT1, GRN, HDAC6, HEY2, HTR5A, ICOS, IFNA2, IPO9, KAT7, KHDRBS3, KIAA0753, LAMP5, MVB12B, NOP14-AS1, ODAD2, PAGR1, PRY, SLC27A3

Down-regulated or lower (23):
ASGR1 CAPNS1 CD40 CLPX DAP ERC2-IT1 ESRRA FGFR2 HADHA HUS1 IL12A IQGAP1 KIF14 MYDGF NBN NOTCH1 NPM1 NR4A2 PTMA SMARCC1 SYTL2 TMA16 TUBB6

Set: CPC018 MCF7 6H-ly 225910-10.0
